# galantamine-2787

Organism: Homo sapiens
Source: Harmonizome dataset CMAP Signatures of Differentially Expressed Genes for Small Molecules
Set type: small molecule perturbation
Association: gene-small molecule associations by differential expression of gene following small molecule perturbation
Measurement: gene expression by microarray

Increased expression (97):
- ACOX2 (acyl-CoA oxidase 2)
- ALCAM (activated leukocyte cell adhesion molecule)
- ANKRD12 (ankyrin repeat domain 12)
- ARC (activity regulated cytoskeleton associated protein)
- ARID3B (AT-rich interaction domain 3B)
- ARL4C (ARF like GTPase 4C)
- B3GALT4 (beta-1,3-galactosyltransferase 4)
- BAIAP3 (BAI1 associated protein 3)
- BRF1 (BRF1 general transcription factor IIIB subunit)
- BTN2A2 (butyrophilin subfamily 2 member A2)
- C22orf46P (chromosome 22 open reading frame 46, pseudogene)
- CABIN1 (calcineurin binding protein 1)
- CBFA2T2 (CBFA2/RUNX1 partner transcriptional co-repressor 2)
- CCDC28B (coiled-coil domain containing 28B)
- CD3D (CD3 delta subunit of T-cell receptor complex)
- CDK13 (cyclin dependent kinase 13)
- CEACAM4 (CEA cell adhesion molecule 4)
- CEP164 (centrosomal protein 164)
- CERS4 (ceramide synthase 4)
- CGA (glycoprotein hormones, alpha polypeptide)
- CLTA (clathrin light chain A)
- COL17A1 (collagen type XVII alpha 1 chain)
- COL19A1 (collagen type XIX alpha 1 chain)
- COL1A1 (collagen type I alpha 1 chain)
- CYP2A6 (cytochrome P450 family 2 subfamily A member 6)
- DHRS12 (dehydrogenase/reductase 12)
- DIMT1 (DIM1 rRNA methyltransferase and ribosome maturation factor)
- DMTN (dematin actin binding protein)
- DNAJC28 (DnaJ heat shock protein family (Hsp40) member C28)
- DSPP (dentin sialophosphoprotein)
- DYM (dymeclin)
- DZIP1 (DAZ interacting zinc finger protein 1)
- EMC1 (ER membrane protein complex subunit 1)
- ENPP4 (ectonucleotide pyrophosphatase/phosphodiesterase 4)
- FBXL8 (F-box and leucine rich repeat protein 8)
- FBXO9 (F-box protein 9)
- FGF6 (fibroblast growth factor 6)
- FGL1 (fibrinogen like 1)
- GADD45G (growth arrest and DNA damage inducible gamma)
- GMPR (guanosine monophosphate reductase)
- GPR143 (G protein-coupled receptor 143)
- GPR21 (G protein-coupled receptor 21)
- HIVEP3 (HIVEP zinc finger 3)
- HLA-DQB1 (major histocompatibility complex, class II, DQ beta 1)
- HNRNPA3P1 (heterogeneous nuclear ribonucleoprotein A3 pseudogene 1)
- HPX (hemopexin)
- IL36G (interleukin 36 gamma)
- ITPR1 (inositol 1,4,5-trisphosphate receptor type 1)
- KIAA0319L (KIAA0319 like)
- LEFTY1 (left-right determination factor 1)
- MAP2K5 (mitogen-activated protein kinase kinase 5)
- MAP2K7 (mitogen-activated protein kinase kinase 7)
- MYO1B (myosin IB)
- NDST3 (N-deacetylase and N-sulfotransferase 3)
- NEB (nebulin)
- NRG2 (neuregulin 2)
- NUDT7 (nudix hydrolase 7)
- OLFML2A (olfactomedin like 2A)
- PACS1 (phosphofurin acidic cluster sorting protein 1)
- PDGFA (platelet derived growth factor subunit A)
- PIGO (phosphatidylinositol glycan anchor biosynthesis class O)
- PLA2G6 (phospholipase A2 group VI)
- PMCHL1 (pro-melanin concentrating hormone like 1 (pseudogene))
- POFUT1 (protein O-fucosyltransferase 1)
- PON3 (paraoxonase 3)
- PPP1R9A (protein phosphatase 1 regulatory subunit 9A)
- PTCRA (pre T cell antigen receptor alpha)
- RAB6B (RAB6B, member RAS oncogene family)
- RBM3 (RNA binding motif protein 3)
- RFPL3 (ret finger protein like 3)
- RND1 (Rho family GTPase 1)
- RNLS (renalase, FAD dependent amine oxidase)
- SAFB (scaffold attachment factor B)
- SIRT3 (sirtuin 3)
- SLC1A7 (solute carrier family 1 member 7)
- SLC4A4 (solute carrier family 4 member 4)
- SLC8B1 (solute carrier family 8 member B1)
- SMR3A (submaxillary gland androgen regulated protein 3A)
- SPDEF (SAM pointed domain containing ETS transcription factor)
- SRSF5 (serine and arginine rich splicing factor 5)
- ST6GAL1 (ST6 beta-galactoside alpha-2,6-sialyltransferase 1)
- TCF3 (transcription factor 3)
- TENT5C (terminal nucleotidyltransferase 5C)
- TESMIN (testis expressed metallothionein like protein)
- TRMO (tRNA methyltransferase O)
- TTC9 (tetratricopeptide repeat domain 9)
- TUT1 (terminal uridylyl transferase 1, U6 snRNA-specific)
- UBA6 (ubiquitin like modifier activating enzyme 6)
- UBXN6 (UBX domain protein 6)
- UROD (uroporphyrinogen decarboxylase)
- VHL (von Hippel-Lindau tumor suppressor)
- VIM (vimentin)
- VNN2 (vanin 2)
- WDR62 (WD repeat domain 62)
- ZER1 (zyg-11 related cell cycle regulator)
- ZFPL1 (zinc finger protein like 1)
- ZMAT4 (zinc finger matrin-type 4)

Decreased expression (98):
HERC6, MTERF4, HRAS, NCALD, PLCB3, PPT2, RASSF1, PRRG2, ZKSCAN3, LZTS3, DZANK1, CORT, EPHA2, ZMAT5, FAN1, PARD6B, TARP, APOLD1, SRPX, PIP5K1A, METTL16, SCRN3, DVL1, H1-4, CBX8,
PIK3R2, UBXN8, MAP3K8, FMO4, PCDHB3, PLA2G3, PTPRE, CCDC85C, H3C6, SLC25A21, EMSY, NDE1, EFNA3, INPP5J, TAF4B, H1-3, AHDC1, SAYSD1, FOXRED2, SGTA, MBTD1, LRCH1, PSKH1, LY6D, TRAPPC14,
TDRD1, H4C4, MCOLN1, MBTPS2, ZNF701, AUP1, AEN, GAMT, ETAA1, SPIDR, VWA1, SERPINF1, KLF3, KBTBD11, MOSPD3, TCTN1, SERPINA5, NPFFR1, FBXL6, KPTN, CCDC92, LOC730101, ZNF428, CCNT1, PLA2G10,
ACADSB, ASH1L, PARP16, ENTPD5, STON1, ATG2A, VPS50, DNMT3A, GOLGA8B, IGFBP6, TPST2, NIPAL2, SNAI2, TRAIP, CORO2A, IFT22, KYAT1, GK3, TEP1, REEP1, SOX12, NOL10, MTHFS
